BL-050
Homo sapiens, Enrichr library LINCS L1000 Chem Pert Consensus Sigs

Set type: genes differentially expressed after treatment with a drug or compound
Resource: https://maayanlab.cloud/sigcom-lincs/#/Download

Up-regulated or higher (249):
ACD, ACTG2, ADH1B, ADH5, ADIRF, AGTR1, AHNAK2, AIFM1, AKAP12, ALCAM, ALOX5, AMIGO2, ANO1, ANPEP, AP2A2, ARG1, ASPN, ATP2A2, ATP8B1, BAZ1A, BCHE, BHMT, BICD2, BPHL, C4BPA,
C6, C7, CAPN3, CCL18, CCL21, CCNE2, CD302, CD40, CDC25A, CDC25B, CDC45, CDH2, CEBPA, CES1, CFHR4, CLUH, COCH, COG7, COL21A1, CP, CPM, CRIP1, CRIP2, CROT, CRYM,
CSRP2, CSTA, CSTF2T, CUX1, CXCL12, CYB5A, CYCS, CYP2E1, DCPH1, DCXR, DEFB4A, DIP2A, DMD, DNAJA2, DST, DTL, DUSP2, ECM1, EEF1A2, EFHC1, EGR3, EHD3, EML1, EMP2, ENTPD4,
EOGT, ESRP2, EWSR1, F12, FBXO11, FBXW12, FHOD3, FLRT3, FOSB, FXYD6, GATA3, GATM, GBA3, GC, GINS2, GNG10, GOLGA8A, GOLT1B, GPNMB, GRB14, GREB1, GSTA1, GSTT2, GUCY1A1, GULP1,
HAL, HAUS2, HIC2, HMGB3, HMGCS2, HMGN3, HOXA10, HPGD, HPRT1, ID1, IFT81, IKZF1, ISG15, KDELR3, KDM5D, KNG1, KRT13, KRT17, KRT5, LMCD1, LONP2, LTF, LUM, LYZ, MAFB,
MAGEA3, MAGEA6, MCM5, MCM6, MCM7, MEF2C, MICALL1, MID1, MLPH, MMP9, MN1, MNS1, MPO, MTMR1, MYH10, MYH11, MYLK, MYO5C, NAB1, NANS, NASP, NAT1, NCALD, NETO2, NOTCH1,
NPIPB3, NPY, NPY1R, NR2F2, NR4A1, NTS, OLFM1, ORC6, ORM1, PALMD, PAN2, PCSK6, PDHA1, PDLIM5, PDZRN3, PELI1, PHLPP1, PLN, PLXNA1, PPIF, PPL, PPP1R16B, PPP2R3C, PRIM1, PRPS2,
PRR11, PSCA, RAB38, RADX, RAI14, RANBP2, RAPGEF5, REEP1, REXO5, RFC3, RFC5, RNF167, RPL10, RRM2, RUFY2, S100A11, S100A2, S100A8, S100A9, SCEL, SCGB1A1, SCGB2A1, SDC1, SEMA5A, SERPINA1,
SGK1, SH2B2, SHCBP1, SIM2, SLC1A1, SLC26A2, SLC27A2, SLPI, SPP1, SPRR2B, SPRR3, ST3GAL6, STXBP6, SYNE1, TACSTD2, TBC1D9, TCIM, TEX10, TFPI2, THAP11, THBD, TIGAR, TKTL1, TLE4, TMSB15A,
TNC, TNFRSF21, TNFSF10, TNS3, TOP2A, TP63, TRA2A, TSPAN13, TTN, TUBB2A, TXNDC9, UFD1, UGT2B28, UPK1B, VDAC1, VRK2, ZBTB20, ZDHHC11, ZNF160, ZNF551, ZNF586, ZNF611, ZNF721, ZYX

Down-regulated or lower (243):
ABL1, ACSF2, AHCYL1, AHCYL2, AOC1, APBB2, ARG2, ARID5B, ASNS, ASS1, ATF4, ATP6V0E2, AVL9, B4GALT5, BEX1, CAAP1, CALB2, CAPG, CBS, CCL20, CCNG2, CCNI, CCPG1, CD36, CD9,
CDH17, CDK19, CEACAM7, CEBPG, CEMIP, CHAC1, CHST2, CIAO3, CLC, CLCA1, CLCN4, CLDN3, CLDN7, CLTC, COLGALT2, COQ8A, COTL1, CPE, CRABP2, CRISPLD2, CTH, CTSE, CTSK, CTSZ, CUEDC1,
CXCL14, CYP1B1, DDIT3, DDIT4, DEPP1, DHDDS, DHRS3, DNAJB6, DOK5, DSP, DTNA, DUOX2, EDEM3, EFHD1, EIF1B, EPHA3, ETHE1, EXPH5, FABP7, FADS2, FAM117A, FBXW2, FLOT1, FNBP1, FNDC3B,
FNTA, FTL, GABRP, GALC, GCG, GCLM, GDF15, GEM, GMFG, GNAS, GOLGA8H, GPRC5A, GPX3, GRB10, GSTM3, HACD1, HBD, HEBP2, HERPUD1, HIPK3, HK2, HLA-B, HLA-C, HLA-DQA1, HMG20B,
HMOX1, HOXB2, HOXB6, HSPA13, IFITM1, IFRD1, IFRD2, IGFBP5, IL6, IMPA2, INAVA, IRS2, JUND, KCNK1, KCTD14, KLF5, KLF9, KLK5, KRT18, KRT7, LGALS4, LIPG, LOX, LSM5, LSS,
MAP1LC3B, MAP7, MAPK13, MAPKAPK5, MAPRE2, MBOAT7, MCTP1, MINDY1, MOCOS, MS4A12, MSMO1, MSN, MT1M, MXI1, MXRA8, MYBL1, MYC, NCK1, NEBL, NEK7, NUPR1, OLFM4, P4HTM, PAX6, PBX1,
PBX3, PC, PCSK1N, PDE10A, PDE8B, PDIA3, PEG3, PEX5, PGAM1, PHGDH, PIM1, PITPNC1, PLAAT3, PLAAT4, PLAC8, PLEKHB1, PLOD2, PLPP3, PLS1, PMP22, PNMA2, POLG2, POLR1D, POSTN, PRSS8,
PRUNE2, PSAT1, PTP4A1, PTP4A2, PTPRG, PTX3, PYCR1, RAB29, RALBP1, RBM47, RCAN1, RCBTB1, REG1A, REG1B, REG3A, RGS5, RNASE6, S100A6, SAV1, SCD, SCG2, SCG5, SERPINI1, SH3YL1, SLAMF7,
SLC2A3, SLC3A2, SLC4A4, SLC6A14, SLC7A11, SMAD3, SMIM7, SORD, SOS1, SOX9, SPINT2, SPOCK2, SST, STC2, STUB1, SYNJ2, TAC1, TBC1D31, TBL1X, TCEA1, TENT5A, TEX2, TGFBR3, TGIF1, TLR4,
TM4SF1, TMOD3, TNFAIP6, TNFRSF11B, TNFRSF1A, TNPO1, TOR4A, TPD52, TRIB3, UCHL1, VAT1, VIM, VLDLR, VPS28, XPOT, ZDHHC4, ZNF580, ZSCAN18
